Organism: Homo sapiens
Source: Harmonizome dataset LINCS L1000 CMAP CRISPR Knockout Consensus Signatures
Set type: gene perturbation
Association: gene-gene associations by differential expression of gene A following perturbation of gene B
Measurement: gene expression by L1000 assay

Increased expression (250):
RPS4Y1 POSTN TM4SF1 KRT19 FOLR1 CD59 GPX3 CHP1 EMP1 CRYAB EIF1AY S100A2 GABRP TNNC1 PUF60 KRT23 BTG3 FABP5 IFI27 ADH1B FABP7 F3 AK1 S100A7 KRT5
MYBPC1 SLC4A4 CRABP1 SLPI KLK5 AK4 KRT15 C3 BBOX1 GPX1 UCHL1 KRT6A SELENOT AKR1C2 CD58 KDM5D LCP1 OSTF1 TRIM29 AGT SERPINB5 SMAGP IFRD2 AKR1B10 KRT13
MRPS16 CYP4B1 CRABP2 CD74 FMO2 ME2 FABP4 GSTA4 DOK5 S100A10 PERP SERPINB1 MLF1 IFIT1 TNFSF10 KRT14 NT5E CLTB ANXA2P2 MALL LGALS13 MSMO1 OXTR GPRC5A SERPINA3
JPT1 TFPI TXN H1-2 RBKS ATP5F1C PMAIP1 TRIP6 NEBL ISG20 DNAJB6 CP SERPINB2 FXYD3 CXCL8 GGH SINHCAF TNNT1 ADK CD9 TPM4 KRT6B RIDA MFAP5 MDH1
HIGD1A F2RL1 CLCA4 NCK1 CD34 PLGRKT RGCC TPPP3 IFI44L DDX3Y PNMA2 DEPP1 ATF3 S100A9 AKR1C3 ETHE1 TSPAN8 DDAH2 C1S ALDH3A1 PRKD3 GPC3 ACOT13 DMAC2L NDRG2
MBD2 IFIT3 CYB5A EREG AREG OLFML2A CIAO2B CASP2 KRT16 TTC1 DEFB1 RPL35 ITM2A LGALS3 RRAS MRPL18 CNN3 KLK10 PSMD10 CHEK2 EFEMP1 MAFF CTSV SPRR3 PLA2G2A
ABLIM1 SOX11 COMMD10 ACKR3 CALB2 IFI6 RUVBL2 ITIH2 LY6D CFH SELENOW TOX PON3 KLF6 S100A14 PITX3 MUC5AC ACAT2 TIMM8B TTN CHMP5 SCEL TSPAN6 KLK6 AKR1C1
PALMD OAS1 SRPX GPX2 POLDIP2 TRIP10 CRIP2 PSCA B3GNT2 NDUFA7 WFDC2 TCL1A MRPS28 PCOLCE2 CES1 KHDRBS3 TIMM22 HPGDS FCGBP FLOT1 KLF5 IL1RN HLA-B REEP5 CLIC5
SSR3 HIGD2A AHNAK2 PECR ARPC1A SAT1 LMBRD1 HSPA1A ELF3 CLIC1 CBR1 LGMN MRPS33 NXT2 HEBP2 TNNI1 UBE2E3 TSPAN1 FDX1 RPA3 PTHLH YIPF5 ACYP2 BHLHE41 FGFBP1
THBS4 NPEPL1 VWA5A FN1 PMP2 CA2 NFKBIA CGRRF1 MVP ACOX2 SRPX2 PEX2 CLEC3B TCTN2 ALDH3B1 SLC35G2 MUC16 MRPS18A CDO1 RUVBL1 RPS14P3 MYOF HACD1 MYL1 RPL14

Decreased expression (250):
XIC, USP7, HOXC6, ESR1, NBPF10, LEF1, DEGS1, NELL2, CD40, GOLGA8A, SIDT2, TM9SF3, LSM5, COL4A5, TPP1, OLFM4, CPB1, SERINC5, ARNT2, NOTCH2NLA, SMC1A, AGR2, MICAL2, SCG5, TBL1X,
ZNF721, CASP10, PLXNC1, PIEZO1, SEMA3C, CDK13, NDNF, CPT1A, FUBP1, TIMM9, CLGN, SOCS1, SLC7A8, SLC39A8, GREM1, FLNA, ZNF160, SLC35E2B, ADCY9, SCUBE2, TXNIP, CDC42EP3, CCL19, NLGN4X, CROCCP2,
USP48, NOTCH2, MED13L, EDNRA, SNX1, PRR11, HERC2, ANO1, GNPTAB, TATDN2, ADO, SRRM2, PKP4, C7, AKR7A2, MYO1D, DIP2A, CUX1, KLF3-AS1, PKD2, PAFAH1B1, UBA1, RNASE2, EIF1AX, MYRF,
PRKCA, SUCO, SEC16A, MMP9, CADPS2, APOD, CSAD, ZZEF1, DGKZ, CRTC3, LUC7L3, MPRIP, CAMKK2, SYT1, LPGAT1, EFHD2, SLC30A1, FBXW12, CALD1, SLC38A1, MYBL1, HECTD4, ZCCHC14, GNA11, APLP2,
TBX3, HYOU1, ENTPD4, TARP, PRP4K, ZBTB20, GZMA, CREBBP, ARG2, DDAH1, ATP8B1, PRKACB, OS9, CPD, ARL4A, RNF144A, CTSW, CHSY1, GLG1, INTS6, RPRD2, ALDH1A2, BRD4, CDH11, TSC2,
SLC6A8, CTBP2, MAF, SEPHS2, NPTX1, ARID1A, TOB2, UBR4, AKAP8, MAZ, HAUS2, MGRN1, RBM41, SRSF11, PLXNB2, INPP5A, XPNPEP1, BRCA1, CREB3L2, SPOCK1, TIMELESS, BLTP2, OGT, CEP350, DMXL2,
HNRNPH3, TOX3, FBXO21, ZBTB18, TXLNA, ACADVL, ADCY1, ABCC5, MPPED2, P4HB, NDRG3, GALNT7, KMT5B, RAP1GAP2, ZNF532, SMARCC2, G3BP2, SHMT2, ADARB1, PPP3CA, HS2ST1, MAP7, HAUS3, TNFSF13B, MINK1,
DDX3X, PLA2G7, KAT2B, ENPP1, FAM120A, SMG7, MFHAS1, PTK2, DDHD2, RXRA, PDZRN3, ABL1, SYNE2, GATA6, PAK1, PRRC2C, CLC, PLEKHM1, WDTC1, MON2, PKD1P1, RBL2, MAST2, AFF1, DKFZP586I1420,
INTS3, CHD8, RAPGEF5, LAMB1, ENC1, FECH, PRDX2, ANKRD10, AMIGO2, MLXIP, ZNF586, KPNB1, CDC25B, TTC19, IGFBP5, CENPE, KMT2A, KLK2, PI4KB, VDAC1, PRKCB, COL4A2, GPNMB, SLC3A1, PIP5K1C,
TENT5C, PAEP, JADE1, YY1AP1, GREB1, FAM193A, TBC1D9, CXCL13, PHKA2, CTSA, CEP135, SLC75A1, CCZ1B, OTUD3, DNM1, CD1E, FEM1B, RUFY3, MARF1, MID1, CHTOP, ATMIN, PDPK1, NAAA, KCND3

Gene list: MAN1B1
mannosidase, alpha, class 1B, member 1. This gene encodes an enzyme belonging to the glycosyl hydrolase 47 family. This enzyme functions in N-glycan biosynthesis, and is a class I alpha-1,2-mannosidase that specifically converts Man9GlcNAc to Man8GlcNAc isomer B. It is required for N-glycan trimming to Man5-6GlcNAc2 in the endoplasmic-reticulum-associated degradation pathway. Mutations in this gene cause autosomal-recessive intellectual disability. Alternative splicing results in multiple transcript variants. A related pseudogene has been identified on chromosome 11. [provided by RefSeq, Dec 2011] (NCBI Entrez Gene Database, 11253)
Link: https://ncbi.nlm.nih.gov/gene/11253
